Organism: Homo sapiens
Source: Harmonizome dataset CMAP Signatures of Differentially Expressed Genes for Small Molecules
Set type: small molecule perturbation
Association: gene-small molecule associations by differential expression of gene following small molecule perturbation
Measurement: gene expression by microarray

Increased expression (100):
AKR1C4 APBA2 APOL2 ARFGEF1 ARHGEF2 ARL4C ARVCF BMP8A BTRC CASP10 CCL19 CCL8 CD300C CD70 CFAP410 CHRNG CHST3 COL1A1 COMT CSHL1 CTSF CXCR2 DNAJC4 DOCK6 EFNA3
EGR1 EXOC5 FBXL7 FCAR FER1L4 FOXN3 GDAP1 GIMAP5 GIPR GLIPR1 GPC1 GUSBP3 GZMM H1-5 H3C12 HDAC7 HPGD IFT27 IL21R JAKMIP2 KCNH2 KDM4C KIF25-AS1 LILRB3 LRP6
MASP2 MBNL2 NBR2 NFX1 NOP14-AS1 NUP188 NXPE3 OAS1 ORAI2 PAX8 PCDH1 PDLIM3 PHF20 PKLR PLCD1 PLEKHB1 PMFBP1 PNPLA2 PPP4R4 PRM1 RAB11B RAD51 RALGPS2 RNASE2 RPS3A
SCGB2A1 SELPLG SFTPC SIGLEC8 SLC12A4 SLC18A3 SLCO4C1 SORBS3 SPEG SSX1 STX7 SUGP1 SYCE1L SYNPO TGFBR3 THBS3 THOC5 THRB TUBA3C UBXN1 UNC5B VPS13A ZNF407 ZNF442 ZNF589

Decreased expression (97):
- AKAP12 (A-kinase anchoring protein 12)
- ANKRD36 (ankyrin repeat domain 36)
- BBS10 (Bardet-Biedl syndrome 10)
- CA11 (carbonic anhydrase 11 (inactive))
- CCDC88C (coiled-coil and HOOK domain protein 88C)
- CENPO (centromere protein O)
- CRIP1 (cysteine rich protein 1)
- DEAF1 (DEAF1 transcription factor)
- DNAL4 (dynein axonemal light chain 4)
- DSCAM (DS cell adhesion molecule)
- EDC4 (enhancer of mRNA decapping 4)
- ELP3 (elongator acetyltransferase complex subunit 3)
- ENO2 (enolase 2)
- ERF (ETS2 repressor factor)
- ERN2 (endoplasmic reticulum to nucleus signaling 2)
- ETAA1 (ETAA1 activator of ATR kinase)
- F3 (coagulation factor III, tissue factor)
- FBXL2 (F-box and leucine rich repeat protein 2)
- FBXO46 (F-box protein 46)
- FEM1C (fem-1 homolog C)
- FGF23 (fibroblast growth factor 23)
- FLVCR2 (FLVCR choline and putative heme transporter 2)
- GID4 (GID complex subunit 4 homolog)
- GSTA4 (glutathione S-transferase alpha 4)
- H2AC18 (H2A clustered histone 18)
- HDAC4 (histone deacetylase 4)
- HIVEP3 (HIVEP zinc finger 3)
- HP1BP3 (heterochromatin protein 1 binding protein 3)
- HSD17B1 (hydroxysteroid 17-beta dehydrogenase 1)
- HSPA1L (heat shock protein family A (Hsp70) member 1 like)
- IFT140 (intraflagellar transport 140)
- IFT81 (intraflagellar transport 81)
- IL4R (interleukin 4 receptor)
- IRF1 (interferon regulatory factor 1)
- ITGA3 (integrin subunit alpha 3)
- JMJD4 (jumonji domain containing 4)
- KAT2A (lysine acetyltransferase 2A)
- KCNMB3 (potassium calcium-activated channel subfamily M regulatory beta subunit 3)
- L2HGDH (L-2-hydroxyglutarate dehydrogenase)
- LIN7B (lin-7 cell polarity scaffold B)
- LRIG1 (leucine rich repeats and immunoglobulin like domains 1)
- MAB21L4 (mab-21 like 4)
- MAST3 (microtubule associated serine/threonine kinase 3)
- MBIP (MAP3K12 binding inhibitory protein 1)
- MED23 (mediator complex subunit 23)
- MEX3C (mex-3 RNA binding family member C)
- MFSD11 (major facilitator superfamily domain containing 11)
- MRM1 (mitochondrial rRNA methyltransferase 1)
- MUC3B (mucin 3B, cell surface associated)
- MXD3 (MAX dimerization protein 3)
- MYL5 (myosin light chain 5)
- NFE2L3 (NFE2 like bZIP transcription factor 3)
- NLRX1 (NLR family member X1)
- OR2F1 (olfactory receptor family 2 subfamily F member 1)
- PCDHB3 (protocadherin beta 3)
- PCTP (phosphatidylcholine transfer protein)
- PIGQ (phosphatidylinositol glycan anchor biosynthesis class Q)
- PLA2G3 (phospholipase A2 group III)
- PLA2G4C (phospholipase A2 group IVC)
- PLD3 (phospholipase D family member 3)
- POMZP3 (POM121 and ZP3 fusion)
- PPWD1 (peptidylprolyl isomerase domain and WD repeat containing 1)
- PRKX (protein kinase cAMP-dependent X-linked catalytic subunit)
- PTDSS2 (phosphatidylserine synthase 2)
- RAB3A (RAB3A, member RAS oncogene family)
- RHBDF2 (rhomboid 5 homolog 2)
- SDC3 (syndecan 3)
- SFMBT1 (Scm like with four mbt domains 1)
- SLC17A5 (solute carrier family 17 member 5)
- SLC22A4 (solute carrier family 22 member 4)
- SLC35H1 (solute carrier family 35 member H1)
- SLC39A7 (solute carrier family 39 member 7)
- STEAP4 (STEAP4 metalloreductase)
- TEAD3 (TEA domain transcription factor 3)
- TENT5C (terminal nucleotidyltransferase 5C)
- TLR5 (toll like receptor 5)
- TMEM184C (transmembrane protein 184C)
- TMEM53 (transmembrane protein 53)
- TRAPPC11 (trafficking protein particle complex subunit 11)
- TRAPPC14 (trafficking protein particle complex subunit 14)
- TRPC4AP (transient receptor potential cation channel subfamily C member 4 associated protein)
- TSC1 (TSC complex subunit 1)
- TTBK2 (tau tubulin kinase 2)
- TWF2 (twinfilin actin binding protein 2)
- UNC119 (unc-119 lipid binding chaperone)
- URM1 (ubiquitin related modifier 1)
- USP20 (ubiquitin specific peptidase 20)
- VGF (VGF nerve growth factor inducible)
- VPS54 (VPS54 subunit of GARP complex)
- VWA1 (von Willebrand factor A domain containing 1)
- ZNF212 (zinc finger protein 212)
- ZNF219 (zinc finger protein 219)
- ZNF280D (zinc finger protein 280D)
- ZNF35 (zinc finger protein 35)
- ZNF623 (zinc finger protein 623)
- ZNF747 (zinc finger protein 747)
- ZNF767P (zinc finger family member 767, pseudogene)

Gene list: trimethylcolchicinic acid-4787
